Organism: Mus musculus
Source: Enrichr library HDSigDB Mouse 2021
Set type: gene signatures collected for Huntington's disease research
Resource: https://www.hdinhd.org/

Genes (271):
Gadd45a, Robo1, Zdhhc6, Msra, Saxo1, Rrad, Gpd1l, Junb, Acp7, Ttc36, Cpb1, Ccdc40, Trmu, Nsmce1, Hes1, Ecpas, Rcor1, Slc7a4, Srek1, Tmem231, Efhd2, Gen1, Pglyrp3, Slc35d1, Serpini1,
Ctdspl, H2ac21, Srsf11, Piwil2, Exosc2, Park7, Lyzl1, Rnf130, Lyzl4, Slc24a4, Rala, Ube2q2, Rap1gap2, Slc25a25, Ncam1, Naxd, Hpgd, Trim9, Poc1a, Piwil1, Rcor3, Fchsd2, Sult1e1, Awat2, Rsph1,
Slc2a1, Nkx2-1, Ldhb, Fbxl4, Nphs2, Kcnk18, Pglyrp1, Igsf9, Grik2, Slc18a2, Fam135b, Impa2, Slc12a8, Tekt1, Ppp3cc, Hpd, Rasl10b, Gadd45g, Ninj1, Sars2, Fzd7, Slc35d2, Lalba, Ralb, Azin1,
Ctdsp2, Nfkb1, Cry2, Tdg, Spdef, Coq4, Arpc1b, Pgd, Agpat3, Erg, Agpat4, Pip5k1a, Mcph1, Dnajc16, Ube2q1, Azin2, Relb, Rnf128, Tardbp, Fzd2, Hspa1a, B3gnt4, Ugt2a3, Slc3a1, Snap91,
Ugt1a5, Mpv17l2, Pdxp, Cdc50a, Cox7a2, Mogat2, Eif3f, Hgd, Zfand5, Atp9a, Ablim2, Ctdsp1, Hsdl1, Ugp2, Xrcc1, Trim67, Litaf, Phospho2, Opa3, Rin2, Gpd1, Tmed4, Tango2, Sult4a1, Efhd1,
Dgki, Rnf150, Sestd1, Phospho1, Odc1, Rem1, Morn5, Rel, Morn3, Pgghg, Ppp3ca, Gcdh, Rnf11, Tbcel, Rela, Apmap, Myo1d, Pck1, Tubb2a, Picalm, Ccna2, Asns, Lig3, Pglyrp2, Mogat1,
Aaas, Aurkc, Yjefn3, Gstz1, Kdsr, Dhrs11, D2hgdh, Jagn1, Nop10, Frmpd4, Ldha, Gpcpd1, Ccna1, Alkbh1, Abcg2, Srsf7, Fst, Dgkz, Cpt1c, Dnal1, Arpc1a, Nr4a2, Ppp3cb, Mov10, Saxo2,
Dusp26, Myo1c, Chid1, Ldhc, Tbxas1, Sema5b, Pdf, Wwox, Myo1g, Dipk2a, Srsf3, Chtf18, Myo1h, Piga, Map3k13, Hspa1b, Ddo, Rps11, Rnf149, Ncam2, Pck2, Cpt1a, Ints12, Rnf148, Anapc7,
Mfsd11, Exd1, Phactr3, Jund, Naxe, Igsf9b, Dab2, Uqcrh, Fzd1, Pgp, Slc2a3, Ccdc13, Gtf2a2, Gadd45b, Piwil4, Abcb4, Pigk, Jun, Ift54, Abat, Rnf133, Cox7a1, Prdx6, Psmc4, Ggact,
Ldhal6b, Dusp3, Hsd17b14, Atp9b, Tada2a, Slc18a1, Insc, Nkx2-4, Dao, Phactr2, Cox7a2l, Grik1, Elp2, Cpt1b, Gltp, Fam135a, Nr4a3, Faim, Opn4, Sema5a, Crot, Kcnj2, Tubb4b, Hes6, Poc1b,
Ift56, Ctr9, Tubb2b, Fchsd1, Cript, Casz1, Uros, Slc25a34, Cbl, Ctrb1, Pglyrp4, Nr4a1, Ablim3, Rasl10a, Scap, Nphs1, Ddc, Phpt1, Mpc2, Slc26a11, Rcor2

Set: Expression In Drosophila S2 Line Encoding Toxic Repeat-Containing dsRNA GSE42910
Study: GSE42910
